Pink1 KO mouse GSE60413 sample 2264
Mus musculus, Enrichr library Gene Perturbations from GEO

Study: GSE60413
Set type: genes differentially expressed after knockdown, knockout, mutation or overexpression of the named gene
Resource: http://www.ncbi.nlm.nih.gov/geo/

Up-regulated or higher (274):
1200015M12Rik 4833447P13Rik 4930406D14Rik 4930432N10Rik 4930455C13Rik 4930524B15Rik 4930556A20Rik 4930591A17Rik 4930595D18Rik 4933401H06Rik 5330406M23Rik 5730492I20RIK 6030422H21Rik 6230414M07Rik 8030474K03Rik 9130024F11Rik 9630002A11Rik A330023F24Rik A530088E08Rik AA409261 Adamts1 Adgrl4 Adm Afm AI120166
Ankub1 Apold1 Aqp1 Arhgap44 Arid5a Arrdc3 Atoh8 Atp10d AU045717 B230354O11Rik B2m B830012L14Rik Batf2 BB166591 Bcl6b C030023E24Rik C230014O12Rik C4b C6 C78893 Ca14 Calml4 Ccl8 Ccn2 Cct8l1
Cd3d Cd3g Cd74 Cdk1 Cebpd Cfp Ch25h Chil3 Cldn11 Cldn2 Cldn4 Clec2d Cmtm2b Col2a1 Cpt1b Cry2 Ctla2a Ctla2b D12Ertd673e D13Ertd205e D13Ertd324e D6Ertd234e Dbpht2 Dcst1 Ddit4
Depp1 Dusp1 Dusp14 Dusp6 E430024C06RIK Ecrg4 Egr1 Egr2 Egr4 Elac2 Eps8l2 Erdr1x Esam Etnppl Exoc3l4 Ezr F5 Fbxw22 Fcna Fev Flvcr2 Fn1 Folr1 Fos Fosb
Fosl2 Fxyd5 Gal Gbp2 Gbp2b Gbp3 Gdnf Gem Gjb6 Gm10643 Gm13032 Gm14634 Gm19439 GM19491 GM19512 Gm6030 Gm7367 Gm9799 Gm9895 Gprc5a Gvin1 Gzma H2-Eb1 H2-K1 H2-Q6
H2-Q7 Henmt1 Hoga1 Hrc Hrh3 Hspa1b Hspb6 Htr1d Ifi47 Ifitm2 Ifitm3 Ifna9 Iglc3 Igtp Iigp1 Il18bp Il2rg Irf9 Irgm1 Irgm2 Jkampl Junb Kcna7 Kcne2 Kcnj13
Kcp Kdelr3 Keg1 Kl Klf2 Klf4 Lat Lce1h Lce1i Lce3b Lgals3 Lmntd1 LOC100505027 LOC100505062 LOC552909 Lsp1 Lsr Ltc4s Ly6a Ly6c1 Magea7-ps Mal Mgp Mical3 Mobp
Mog Ms4a6c Muc2 Myrf Neat1 Nfkbia Nmu Nod1 Arc Ear2 Nr4a1 Nr4a3 Nrap Nuak2 Nwd1 Oas2 Or10ad1c Or51b6 Otx2 Oxt P2rx5 Pdk4 Pecam1 Per1 Per2
Pglyrp1 Pgm5 Pimreg Plac8 Plekhf1 Plin4 Prop1 Prr27 Prr32 Prss42 Psmb9 Ptgds Ramp2 Rbm3 Rec8 Retnla Robo4 S1pr1 Sash3 Scart1 Sec14l5 Sema3g Serinc5 Serpina3g Sgk1
Sh2d6 Shisa2 Slc13a4 Slc27a3 Slc2a1 Slc34a2 Slc4a11 Slc4a5 Slc66a3 Slc6a1 Slc6a21 Sostdc1 Spaca3 Steap1 Sult1a1 Svep1 Sycp3 Tagln Tcf7 Tex15 Tgtp1 Thbd Thbs4 Tia1 Timp1
Tinagl1 Tiparp Tk1 Tmem190 Tmod4 Tmt1b Tnfrsf25 Trav9d-3 Trgv3 Trpv4 Tsc22d3 Ttr Txnip Vim Vsx2 Vwce Vwf Wfdc2 Wfs1 Xlr4c Ywhaz Zc2hc1b Zfp658 Zglp1

Down-regulated or lower (326):
Slc12a5 Plxnd1 Scamp5 GM7844 Sstr1 Gpr158 Kcng4 Nefh Abcc2 Mmp16 Pvalb Chlsn D430013B06RIK 3110038A09Rik 3110021A11Rik D330040H18Rik Gkn3 Slit2 Ankrd35 Gh 2410022M11Rik A430081F14RIK D10Ertd761e Gm15085 Rpe65
Dlk1 Med9os Pnma1 1700091H14Rik Amy2a4 Lgi4 8030448K23Rik 1700096K18Rik 4632427E13Rik A730073F16RIK 2810405F17Rik Dlx6 Zfp458 Thrb Adcy8 Gli1 AI414330 Pink1 Mtss2 Gm16136 Kcnk12 Gm8350 Cpa6 5330423I11Rik Cacnb1
Hrh1 Ccl27b D11Ertd80e Fscn1 Ptpn4 Grin2a Sp3os Zfp941 Nrip3 Erc1 Dmkn Dlg4 Rab5b A130019P10Rik 2810019C22Rik Ankrd42 Trhr 2810428J06Rik A230057D06Rik Hapln4 Megf11 Tafa1 Zbtb12 Nfic 4831440E17Rik
Manba Adarb1 Csprs Trim44 Olfml3 Fhip1b Tsen2 Vat1l Mme Npas3 Dnm3 Astx5 Zer1 Gm3893 BB211804 C77673 Arhgef39 Nln 8030447M02Rik C920008N22Rik Slc18a2 Pcnx2 1700012B09Rik 4432414F05Rik C030007I01Rik
Rxfp1 Slc25a32 A230071A22Rik Shox2 Jcad 4930429B21Rik Ubash3b Sprn Dnajb14 Nptxr 2900064B18Rik Xrn1 Rbfox2 Lsm11 Sgcd Lcmt2 Dgki D19Ertd409e Mix23 Tnnc1 A230106O10Rik Rlbp1 Cul5 Rorb Ptprt
Hes5 Akap6 AU022229 Gm10482 Fut9 F13a1 Tmem181a Arnt2 6720475J19Rik Alas2 Wnk1 Pabpc1 Clec11a Proca1 Efcab12 Snord116 Cd99 Ano8 Or2bd2 Scaper Frzb 9330159M07Rik Zfand4 D16Ertd6e Carlr
6330419E04Rik Tfec Pramel3d Arap2 D9Ertd306e Ago2 GM20021 Wnt7b Mllt1 Iqsec3 Dnajc13 Pnma8b Zfp867 Alox8 Klhl28 Slc25a18 B830007D08Rik Cep83os D19Ertd200e Trim13 G6pdx C77406 4930573O21Rik Zfp324 Marchf1
1700012D01Rik GM19729 Igkv8-30 6330418B08Rik Gm7592 Gm7536 Phgdh Mbl2 Hba-a2 Tom1l2 C77614 Slc41a1 Cabp7 Clip2 Chd4 Zscan4a Trpc5 Sertm1 Zfp708 2610306M01Rik Gcc2 Zgpat 4633401B06Rik Haus3 Cartpt
Crim1 1110046J04Rik Sbsn Cacna1e D1Ertd564e 9430082L08Rik 4930440C22Rik Rdh9 Gm13629 2810416G20Rik Ctxn3 Insyn2b Chrdl1 Ube2d2b Gm3892 Slc6a4 Ccl27al LOC552882 4833410I11Rik Nav3 Vps51 Vmn2r84 A430061O12Rik Cbln4 Prdm8
Sobp Mkx Lrp1b Nrxn1 4930481B07Rik Tafa2 Tex56 Dgkk Gtf3c1 Hbb-b1 Nxph2 Bambi-ps1 C430003N24Rik Fabp7 Lancl3 Cbln2 Ninj2 Mrs2 Gm11772 Dlg2 Tubb2a-ps2 Pnma8a Esco1 Slc17a6 Bltp2
Zfp9 Spc24 AY512938 Gm10501 E130002L11Rik Adra1b Drc2 Dkkl1 Akr1c14 AU018740 Aqr 4833412E19Rik Spata31f1b Fam149a 4933433G08Rik 5330421C15Rik Mageb16 D9Ertd256e Gm12371 Tenm1 2310035P21Rik Gm7420 Clec4a2 4833428M15Rik Dmrta2
Pcdhb21 Dlgap2 Cdh15 Dema1 Vipr1 Gramd1c Stx1b Scn1a Cfap263 Gprin3 D5Buc30e Eif4g1 4930526I15Rik Fam171a2 9430034N14Rik Lrig2 Mir124-2hg Vamp1 Creg2 Gm10796 Kcnab2 Gabra3 Cda Sv2c Mir138-2
AI462521 Pou6f1 AI480624 Riiad1 Zfp626 5330428N10Rik Gm3556 Gm6756 Acta1 4930578M01Rik Cx3cr1 A330076H08Rik LOC552873 Zfp551 Catspere2 Ednrb Taf15 Plcxd2 Coil Pdgfrl Tpm2 Samd12 D6Ertd588e Hcn1 Scrt1
Unc5d
